Gene list: AF-07-LS35_0.1uM
Species: Homo sapiens
Database: Harmonizome dataset NIBR DRUG-seq U2OS MoA Box Gene Expression Profiles
Description: Dose=0.1uM, Somatostatin srif2B (sst4) Agonists (Novartis)
Set type: drug perturbation
Association: gene-drug perturbation associations by differential expression of gene following drug perturbation
Measurement: gene expression by RNA-seq

Increased expression (2):
- GPX4 (glutathione peroxidase 4)
- MPPED1 (metallophosphoesterase domain containing 1)

Decreased expression (1):
MAGED1
